Gene list: CPC004 HCC515 24H-physostigmine salicylate-10.0
Species: Homo sapiens
Database: Enrichr library LINCS L1000 Chem Pert
Set type: genes differentially expressed after treatment with a drug or compound
Resource: https://clue.io/

Up-regulated or higher (89):
- CXCR4 (C-X-C motif chemokine receptor 4)
- FKBP1A (FKBP prolyl isomerase 1A)
- HNRNPH2 (heterogeneous nuclear ribonucleoprotein H2)
- TXNRD1 (thioredoxin reductase 1)
- GABPB1 (GA binding protein transcription factor subunit beta 1)
- PPP2R5D (protein phosphatase 2 regulatory subunit B'delta)
- ASB4 (ankyrin repeat and SOCS box containing 4)
- DYNC1LI2 (dynein cytoplasmic 1 light intermediate chain 2)
- MSX1 (msh homeobox 1)
- CPSF4 (cleavage and polyadenylation specific factor 4)
- APBA1 (amyloid beta precursor protein binding family A member 1)
- SNX11 (sorting nexin 11)
- DHX29 (DExH-box helicase 29)
- LIMCH1 (LIM and calponin homology domains 1)
- TBC1D1 (TBC1 domain family member 1)
- EI24 (EI24 autophagy associated transmembrane protein)
- PTPN21 (protein tyrosine phosphatase non-receptor type 21)
- AKAP13 (A-kinase anchoring protein 13)
- CDKN2A (cyclin dependent kinase inhibitor 2A)
- ABHD6 (abhydrolase domain containing 6, acylglycerol lipase)
- MYCBP2 (MYC binding protein 2)
- SLC38A6 (solute carrier family 38 member 6)
- DUSP11 (dual specificity phosphatase 11)
- RFX1 (regulatory factor X1)
- ADRA1A (adrenoceptor alpha 1A)
- NR0B2 (nuclear receptor subfamily 0 group B member 2)
- DMWD (DM1 locus, WD repeat containing)
- ADAP1 (ArfGAP with dual PH domains 1)
- KAZALD1 (Kazal type serine peptidase inhibitor domain 1)
- URI1 (URI1 prefoldin like chaperone)
- TGFB3 (transforming growth factor beta 3)
- RFPL2 (ret finger protein like 2)
- YME1L1 (YME1 like 1 ATPase)
- BCL7C (BAF chromatin remodeling complex subunit BCL7C)
- MVB12B (multivesicular body subunit 12B)
- DPF2 (double PHD fingers 2)
- INF2 (inverted formin 2)
- DLD (dihydrolipoamide dehydrogenase)
- BAG3 (BAG cochaperone 3)
- NASP (nuclear autoantigenic sperm protein)
- PRPF18 (pre-mRNA processing factor 18)
- TRPM3 (transient receptor potential cation channel subfamily M member 3)
- LAMP2 (lysosome associated membrane protein 2)
- OGT (O-linked N-acetylglucosamine (GlcNAc) transferase)
- NPRL3 (NPR3 like, GATOR1 complex subunit)
- SOS2 (SOS Ras/Rho guanine nucleotide exchange factor 2)
- OR10J1 (olfactory receptor family 10 subfamily J member 1)
- CHN1 (chimerin 1)
- ZWILCH (zwilch kinetochore protein)
- IL16 (interleukin 16)
- ORC1 (origin recognition complex subunit 1)
- AGR2 (anterior gradient 2, protein disulphide isomerase family member)
- INTS9 (integrator complex subunit 9)
- NRTN (neurturin)
- NQO2 (N-ribosyldihydronicotinamide:quinone dehydrogenase 2)
- IFNA2 (interferon alpha 2)
- PCBD1 (pterin-4 alpha-carbinolamine dehydratase 1)
- CLCNKB (chloride voltage-gated channel Kb)
- NCR1 (natural cytotoxicity triggering receptor 1)
- LOC100508797
- TEF (TEF transcription factor, PAR bZIP family member)
- OSBPL7 (oxysterol binding protein like 7)
- ST6GAL1 (ST6 beta-galactoside alpha-2,6-sialyltransferase 1)
- NRP2 (neuropilin 2)
- IL15 (interleukin 15)
- TCTN1 (tectonic family member 1)
- PAIP1 (poly(A) binding protein interacting protein 1)
- KHDRBS3 (KH RNA binding domain containing, signal transduction associated 3)
- GMFB (glia maturation factor beta)
- AOX1 (aldehyde oxidase 1)
- PAX8 (paired box 8)
- H2AZ2 (H2A.Z variant histone 2)
- ACTL7A (actin like 7A)
- PNP (purine nucleoside phosphorylase)
- PSORS1C2 (psoriasis susceptibility 1 candidate 2)
- ZWINT (ZW10 interacting kinetochore protein)
- INO80B (INO80 complex subunit B)
- CREB1 (cAMP responsive element binding protein 1)
- NSDHL (NAD(P) dependent 3-beta-hydroxysteroid dehydrogenase NSDHL)
- POLR2I (RNA polymerase II subunit I)
- EIF4E2 (eukaryotic translation initiation factor 4E family member 2)
- HMBS (hydroxymethylbilane synthase)
- MAN2B1 (mannosidase alpha class 2B member 1)
- PHAF1 (phagophore assembly factor 1)
- IMPG1 (interphotoreceptor matrix proteoglycan 1)
- CXCR5 (C-X-C motif chemokine receptor 5)
- PGAM1 (phosphoglycerate mutase 1)
- H2BC4 (H2B clustered histone 4)
- TALDO1 (transaldolase 1)

Down-regulated or lower (38):
ACSL5, ADCY2, ADH7, AIMP2, AKT1, AP3S2, APEH, ATAD3A, ATF7IP, B4GALT7, BARX1, BCL7A, C3AR1, CACNB1, CASKIN2, CBLB, CDH17, CDKN2D, CLN3, COPE, CRB1, CSTF1, CYB5R4, EDN2, EMC7,
GAPVD1, GATA3, GOLGB1, GOLM1, GRN, HCG4, IGFBP2, RFNG, SPR, TMEM248, TNFRSF4, ZNF821, ZNF91
